# Vemurafenib_NCI-H460

Organism: Homo sapiens
Source: Harmonizome dataset Tahoe Therapeutics Tahoe 100M Perturbation Atlas
Set type: drug perturbation
Association: gene-drug perturbation associations by differential expression of gene following drug perturbation
Measurement: gene expression by RNA-seq

Vemurafenib perturbation in NCI-H460 cell line (Tahoe Therapeutics)

Increased expression (100):
- CD55 (CD55 molecule (Cromer blood group))
- PDE3A (phosphodiesterase 3A)
- CDH13 (cadherin 13)
- PITPNC1 (phosphatidylinositol transfer protein cytoplasmic 1)
- HERC4 (HECT and RLD domain containing E3 ubiquitin protein ligase 4)
- VIM (vimentin)
- PSD3 (pleckstrin and Sec7 domain containing 3)
- PRKN (parkin RBR E3 ubiquitin protein ligase)
- MAML3 (mastermind like transcriptional coactivator 3)
- DPP10 (dipeptidyl peptidase like 10)
- SMAD2 (SMAD family member 2)
- SMOC1 (SPARC related modular calcium binding 1)
- EEF2 (eukaryotic translation elongation factor 2)
- PDE4D (phosphodiesterase 4D)
- CREB5 (cAMP responsive element binding protein 5)
- AGTPBP1 (ATP/GTP binding carboxypeptidase 1)
- HSP90AA1 (heat shock protein 90 alpha family class A member 1)
- LSAMP (limbic system associated membrane protein)
- EXT1 (exostosin glycosyltransferase 1)
- DOCK4 (dedicator of cytokinesis 4)
- AGAP1 (ArfGAP with GTPase domain, ankyrin repeat and PH domain 1)
- MAP7 (microtubule associated protein 7)
- CD44 (CD44 molecule (IN blood group))
- ADARB2 (adenosine deaminase RNA specific B2 (inactive))
- GBE1 (1,4-alpha-glucan branching enzyme 1)
- PTPRM (protein tyrosine phosphatase receptor type M)
- P3H2 (prolyl 3-hydroxylase 2)
- DST (dystonin)
- IMMP2L (inner mitochondrial membrane peptidase subunit 2)
- ABL2 (ABL proto-oncogene 2, non-receptor tyrosine kinase)
- AUTS2 (activator of transcription and developmental regulator AUTS2)
- CUX1 (cut like homeobox 1)
- RAD51B (RAD51 paralog B)
- SQSTM1 (sequestosome 1)
- THSD4 (thrombospondin type 1 domain containing 4)
- DENND1A (DENN domain containing 1A)
- NRXN3 (neurexin 3)
- ARIH1 (ariadne RBR E3 ubiquitin protein ligase 1)
- AKAP13 (A-kinase anchoring protein 13)
- WARS1 (tryptophanyl-tRNA synthetase 1)
- SH3KBP1 (SH3 domain containing kinase binding protein 1)
- XYLT1 (xylosyltransferase 1)
- P4HB (prolyl 4-hydroxylase subunit beta)
- NCKAP5 (NCK associated protein 5)
- BZW1 (basic leucine zipper and W2 domains 1)
- HMGA2 (high mobility group AT-hook 2)
- FNDC3A (fibronectin type III domain containing 3A)
- KCNMA1 (potassium calcium-activated channel subfamily M alpha 1)
- ESM1 (endothelial cell specific molecule 1)
- ZSWIM6 (zinc finger SWIM-type containing 6)
- RABGEF1 (RAB guanine nucleotide exchange factor 1)
- CLIP1 (CAP-Gly domain containing linker protein 1)
- PDLIM5 (PDZ and LIM domain 5)
- ABLIM1 (actin binding LIM protein 1)
- INTS6 (integrator complex subunit 6)
- FTH1 (ferritin heavy chain 1)
- PRELID2 (PRELI domain containing 2)
- SOX9 (SRY-box transcription factor 9)
- NALF1 (NALCN channel auxiliary factor 1)
- SFTPA2 (surfactant protein A2)
- FNIP1 (folliculin interacting protein 1)
- INHBA (inhibin subunit beta A)
- OGDH (oxoglutarate dehydrogenase)
- ACTG1 (actin gamma 1)
- AADAC (arylacetamide deacetylase)
- DNER (delta/notch like EGF repeat containing)
- FAM107B (family with sequence similarity 107 member B)
- CREB3L2 (cAMP responsive element binding protein 3 like 2)
- TTC28 (tetratricopeptide repeat domain 28)
- BMP6 (bone morphogenetic protein 6)
- CITED2 (Cbp/p300 interacting transactivator with ED-rich tail 2)
- PAPPA (pappalysin 1)
- LOC102724023 (glutamine amidotransferase class 1 domain containing 3B)
- NHS (NHS actin remodeling regulator)
- PLCB1 (phospholipase C beta 1)
- SVIL (supervillin)
- ATXN1 (ataxin 1)
- RASAL2 (RAS protein activator like 2)
- HDAC9 (histone deacetylase 9)
- FMNL2 (formin like 2)
- PCDH9 (protocadherin 9)
- AKAP12 (A-kinase anchoring protein 12)
- GRB10 (growth factor receptor bound protein 10)
- CTIF (cap binding complex dependent translation initiation factor)
- GFPT2 (glutamine--fructose-6-phosphate transaminase 2)
- KIF16B (kinesin family member 16B)
- NFAT5 (nuclear factor of activated T cells 5)
- PRKCA (protein kinase C alpha)
- RAB7A (RAB7A, member RAS oncogene family)
- RANBP17 (RAN binding protein 17)
- ANXA2 (annexin A2)
- MACF1 (microtubule actin crosslinking factor 1)
- LRRFIP1 (LRR binding FLII interacting protein 1)
- RNF213 (ring finger protein 213)
- NTSR1 (neurotensin receptor 1)
- RPS4X (ribosomal protein S4 X-linked)
- LDHA (lactate dehydrogenase A)
- TENM2 (teneurin transmembrane protein 2)
- RHCG (Rh family C glycoprotein)
- TNFAIP3 (TNF alpha induced protein 3)

Decreased expression (100):
- NAMPT (nicotinamide phosphoribosyltransferase)
- EFNA5 (ephrin A5)
- CDH11 (cadherin 11)
- TXNRD1 (thioredoxin reductase 1)
- RTN4 (reticulon 4)
- NEK7 (NIMA related kinase 7)
- GDA (guanine deaminase)
- ASPH (aspartate beta-hydroxylase)
- GAPDH (glyceraldehyde-3-phosphate dehydrogenase)
- CXCL8 (C-X-C motif chemokine ligand 8)
- LIMCH1 (LIM and calponin homology domains 1)
- HSPA5 (heat shock protein family A (Hsp70) member 5)
- GRAMD1B (GRAM domain containing 1B)
- NAP1L1 (nucleosome assembly protein 1 like 1)
- RBM39 (RNA binding motif protein 39)
- MFF (mitochondrial fission factor)
- OGA (O-GlcNAcase)
- PTMA (prothymosin alpha)
- NUCKS1 (nuclear casein kinase and cyclin dependent kinase substrate 1)
- NPM1 (nucleophosmin 1)
- MYOF (myoferlin)
- ELL2 (elongation factor for RNA polymerase II 2)
- AGFG1 (ArfGAP with FG repeats 1)
- CRIM1 (cysteine rich transmembrane BMP regulator 1)
- ERRFI1 (ERBB receptor feedback inhibitor 1)
- COL5A2 (collagen type V alpha 2 chain)
- EPB41L3 (erythrocyte membrane protein band 4.1 like 3)
- ITGB1 (integrin subunit beta 1)
- TNPO1 (transportin 1)
- LUC7L3 (LUC7 like 3 pre-mRNA splicing factor)
- TRIO (trio Rho guanine nucleotide exchange factor)
- RGS2 (regulator of G protein signaling 2)
- TGFBI (transforming growth factor beta induced)
- SLC2A3 (solute carrier family 2 member 3)
- TM4SF1 (transmembrane 4 L six family member 1)
- TFPI2 (tissue factor pathway inhibitor 2)
- PTGR1 (prostaglandin reductase 1)
- ENAH (ENAH actin regulator)
- HSP90AB1 (heat shock protein 90 alpha family class B member 1)
- PTPN12 (protein tyrosine phosphatase non-receptor type 12)
- PRRC2C (proline rich coiled-coil 2C)
- MDM2 (MDM2 proto-oncogene)
- TAF1D (TATA-box binding protein associated factor, RNA polymerase I subunit D)
- CTSC (cathepsin C)
- FLNB (filamin B)
- FTL (ferritin light chain)
- ARHGAP29 (Rho GTPase activating protein 29)
- CENPF (centromere protein F)
- RPS2 (ribosomal protein S2)
- TOP2A (DNA topoisomerase II alpha)
- SRGN (serglycin)
- ARID4B (AT-rich interaction domain 4B)
- BDNF (brain derived neurotrophic factor)
- ZC3HAV1 (zinc finger CCCH-type containing, antiviral 1)
- SLC25A5 (solute carrier family 25 member 5)
- TMX4 (thioredoxin related transmembrane protein 4)
- KTN1 (kinectin 1)
- XPO1 (exportin 1)
- HNRNPA2B1 (heterogeneous nuclear ribonucleoprotein A2/B1)
- WDFY2 (WD repeat and FYVE domain containing 2)
- MATR3 (matrin 3)
- MAP3K2 (mitogen-activated protein kinase kinase kinase 2)
- GOLGA4 (golgin A4)
- HNRNPU (heterogeneous nuclear ribonucleoprotein U)
- BTAF1 (B-TFIID TATA-box binding protein associated factor 1)
- KMT2C (lysine methyltransferase 2C)
- ZNF292 (zinc finger protein 292)
- B2M (beta-2-microglobulin)
- CSGALNACT1 (chondroitin sulfate N-acetylgalactosaminyltransferase 1)
- PUM2 (pumilio RNA binding family member 2)
- PHF20 (PHD finger protein 20)
- AVL9 (AVL9 cell migration associated)
- ANKRD28 (ankyrin repeat domain 28)
- HSPD1 (heat shock protein family D (Hsp60) member 1)
- RASSF8 (Ras association domain family member 8)
- PNISR (PNN interacting serine and arginine rich protein)
- SLF1 (SMC5/6 complex localization factor 1)
- EIF4A1 (eukaryotic translation initiation factor 4A1)
- BRWD3 (bromodomain and WD repeat domain containing 3)
- DDX3Y (DEAD-box helicase 3 Y-linked)
- SLC39A8 (solute carrier family 39 member 8)
- BCAR3 (BCAR3 adaptor protein, NSP family member)
- ZFC3H1 (zinc finger C3H1-type containing)
- TPR (translocated promoter region, nuclear basket protein)
- BIRC6 (baculoviral IAP repeat containing 6)
- PPFIBP1 (PPFIB scaffold protein 1)
- HIF1A (hypoxia inducible factor 1 subunit alpha)
- CFLAR (CASP8 and FADD like apoptosis regulator)
- PHIP (PHIP subunit of CUL4-Ring ligase complex)
- ESYT2 (extended synaptotagmin 2)
- USP3 (ubiquitin specific peptidase 3)
- SRPK2 (SRSF protein kinase 2)
- WSB1 (WD repeat and SOCS box containing 1)
- TAF15 (TATA-box binding protein associated factor 15)
- TRA2A (transformer 2 alpha homolog)
- MED13L (mediator complex subunit 13L)
- AP2B1 (adaptor related protein complex 2 subunit beta 1)
- DPY19L1 (dpy-19 like C-mannosyltransferase 1)
- SFPQ (splicing factor proline and glutamine rich)
- HSP90B1 (heat shock protein 90 beta family member 1)
